# Cyclosporin A_NCI-H23

Organism: Homo sapiens
Source: Harmonizome dataset Tahoe Therapeutics Tahoe 100M Perturbation Atlas
Set type: drug perturbation
Association: gene-drug perturbation associations by differential expression of gene following drug perturbation
Measurement: gene expression by RNA-seq

Cyclosporin A perturbation in NCI-H23 cell line (Tahoe Therapeutics)

Increased expression (100):
EEF2, EGR1, PABPC1, COPA, PLEC, HSPA5, MYH9, HSP90B1, HNRNPA1, KRT18, SF3B1, CSNK1A1, KMT2D, ZCCHC7, P4HB, NCAPD2, PRRC2A, CEP250, FLNA, SRRM2, IGF2, PPDPF, TRIO, PTPRF, UBR4,
ARID1A, TPM3, RPL3, SBNO1, POLR2A, NUP58, H1-0, SEC31A, RAB7A, ACTN1, LOC112694756, MORF4L2, UBAP2L, NUMA1, HUWE1, UBE2H, NONO, GFPT1, BAZ2A, HSPA9, SREBF2, MSN, DYNC1H1, NCOR2, FOS,
CAMTA1, EIF1, KCNMA1, PER1, MLEC, FUS, SEPTIN2, CANX, USP36, ATXN2, MINK1, YBX1, CALR, HELZ, PTPRN2, RBMX, HYOU1, WNK1, EIF2AK3, TCOF1, TMEM39A, RRP12, KDM6B, NOLC1, ARFGAP1,
MACF1, GTF2A1, TFG, MKI67, COPG1, RLIM, RAB1A, RICTOR, YWHAE, DAND5, BRD2, CCDC200, ANXA2, DCAF8, RACK1, EEF1A1, TMED2, TNIP1, BNIP3L, NFAT5, WASF2, MEF2D, PJA2, SMAD3, SHB

Decreased expression (100):
TFPI2, AKAP12, HSP90AB1, GRAMD1B, TMSB10, UBC, VIM, YBX3, TM4SF1, RPS27A, NPM1, HSP90AA1, IMMP2L, MYL12B, EIF2AK2, STAT1, OSMR, CALM2, AHNAK, RIMS2, ITGA2, IGF1R, IFI6, IGF2BP3, TPT1,
DOCK5, EIF5B, CDK17, ENO1, RTN4, NIPBL, KPNA4, TRIP12, KTN1, WDPCP, HNRNPA2B1, TXNRD1, EIF4G3, RPS2, ITPR2, DEK, CCND1, LRPPRC, PTMA, MYL12A, PDE4D, DNAH14, PARP14, ATP1B3, ZBTB20,
PTGES3, HLA-B, RPL26, EIF4G2, SEMA3C, ATRX, RPS15, RPS29, CENPF, RPLP1, PTPN12, PITPNC1, MDGA2, SPIDR, IER3, CCND2, RPS24, DNAJA1, NFE2L2, THSD4, RPS21, CSGALNACT1, TUBA1B, SYNE2, BASP1,
PCBP2, STAU1, PDE10A, DDAH1, ATP11A, RPL9, CAVIN1, ACTR2, RRM2, MTHFD1L, EXOC4, TFPI, HNRNPK, RPLP2, SLC2A3, CSE1L, HNRNPU, SSH2, SMC4, ZNF638, CAPZA1, NAP1L1, WDR70, EFNA5, CHD4
